# Aminopurvalanol-A

Organism: Homo sapiens
Source: Enrichr library LINCS L1000 Chem Pert Consensus Sigs
Set type: genes differentially expressed after treatment with a drug or compound
Resource: https://maayanlab.cloud/sigcom-lincs/#/Download

Up-regulated or higher (242):
UCHL1, EFHD1, PLEKHB1, CLNS1A, SPATA20, ANXA1, CA2, TPP1, MAOA, ASPN, TP53I3, ECH1, CHGB, CD59, APLP2, ITM2B, MX2, FHL1, IFI27, SORT1, MAP1LC3B, HADHB, ATP6V0E2, IFI44, HEXB,
EPCAM, CYP2J2, MAP7, TSPAN3, F2RL1, CCNE2, AAMDC, TMEM140, HSPB1, CCNG1, CST3, FKBP1B, C3, ACTN1, IL17RB, EPHX1, PLVAP, SDC1, LRRC15, ADD3, NDUFS8, EIF5A, UGT2B15, SCGB2A2, TNFRSF10B,
KRT8, AHCYL1, CPQ, SST, ANXA4, HLA-B, FXYD3, OAS3, PGM1, FZD6, BSG, ITGB4, CXCL14, HLA-C, KAT2B, KRT5, IFITM1, FEZ1, MYRF, GLUD2, KDELR1, PBLD, ETFB, PLOD3, SORD,
COL4A5, MXI1, DSP, SPINT2, SPINT1, A2M, SLC6A8, DECR1, PRAME, KRT19, MSRB2, DUSP22, MCCC2, VAT1, DDX60, SERPINI1, LGALS1, PLXNB1, TPGS2, DHRS1, PON2, PYGL, AKR7A2, GDF15, ITGA3,
IFI6, FKBP1A, ACADVL, CEACAM1, GUCY1A1, APPBP2, PYCARD, TJP2, HSD17B2, SCPEP1, GJA1, GOLM1, MZT2A, GRN, FABP4, QDPR, SGK1, PIK3R3, FCGRT, ACSF2, ECI2, IFIT3, CERS6, ALDH7A1, MICB,
TMEM50A, GPX3, S100A10, MFAP5, SCP2, ITGAV, ADH1C, TST, NME4, ARHGEF40, CTSK, ANXA10, ISG15, RSAD2, STXBP2, SH3BGRL, COX5B, MDK, NUCB1, BDH2, AREG, FGFR3, TRIM22, SLC39A14, CRYL1,
DEFB1, ISYNA1, APOL1, ALDH5A1, TMEM59, TNFSF10, APLP1, HLA-F, CRABP1, LGALS3BP, AKR7A3, PRDX2, DHX40, HERC6, LXN, ZNHIT1, IFIT1, OAS2, CDKN2A, SCGB2A1, FAM162A, CXCL10, AQP1, LY75, SELENBP1,
AP3S1, TXNIP, CREG1, GNAS, PLAT, SESN1, ACKR3, FN1, CDKN1A, NIPSNAP1, HOXB2, SLC25A1, SAT1, ECHDC2, ERAP1, CXADR, SELENOP, YPEL5, PBX3, PDIA3, DNAJC12, RTN3, GAA, EPB41L3, RBKS,
PSMB9, RASA4, LRP10, PLTP, MARCKSL1, NDUFA10, TKTL1, CYBRD1, COL15A1, VIM, NENF, TAX1BP3, RFNG, HACD3, SERPINA1, P4HTM, IFI44L, MGST3, PIGT, TOB1, MFAP2, TTC39A, TTC3, COCH, GLUD1,
PPIC, GREM1, TMT1A, SKAP2, S100A13, ECM1, BAD, TAP1, SRPX, UQCRQ, TNNT1, GSTM3, MXRA5, ZFP36L2, AKR1C3, CFB, TCEA2

Down-regulated or lower (248):
CKS1B, NR2F2, MSMO1, PITX2, TARP, SON, NEFM, NEDD9, TTK, NIF3L1, ALOX15B, CCNA2, MNAT1, KIF5B, FGF13, EFNB2, CCN2, DAAM1, RRAS2, IDI1, PUM3, RUVBL1, SLC24A3, COL1A2, RRS1,
LPCAT1, CIT, RCHY1, MET, POLR1E, DBF4, RXYLT1, ELANE, CKAP5, KHDRBS3, TSC22D2, ANAPC10, UBE2S, HSPA1A, CDH2, CCNB2, GABPB1, CDCA8, SRSF7, NUP37, RAN, AMDHD2, NPM3, TACC3, HMGB2,
METTL18, TUBB4B, BARD1, SQLE, MRPL46, RBM34, CHD7, CUTC, CCNF, HOPX, KIF15, DLGAP5, TLR4, CDKN3, TAF1D, KYNU, CEBPA, NUCKS1, POLR3B, MAGEB2, TBC1D31, SRSF3, CHL1, KIF18B, CTPS1,
HMGCS1, ODC1, HOXC10, RNF13, COPS7A, PHLDA1, BIRC5, LBR, SINHCAF, CXCL1, SFTPD, NOC3L, ZNF185, TM4SF1, PSMD11, COG2, SNAPC1, PPRC1, SCEL, COL6A3, ADNP, RPAP3, FOSL1, CENPF, EIF5,
KIF2C, ZNF146, TBL2, CHST2, CHMP4A, TFPI, IGF1R, CYP1B1, DNAJC15, BYSL, SPDL1, ABCA3, GTPBP8, UBE2C, HSPH1, KIF4A, KIF20A, RRP15, PTGES3, SIRT1, STAR, ARHGEF10, S100P, MAP3K4, TAF5,
MKI67, BORA, ZYX, KRT15, HMGCR, NLE1, SFPQ, C7, TEAD4, SP3, AUTS2, GPSM2, CETN3, NCAPG, RPL36AL, PCNA, PLK2, PDLIM2, CD55, DNAJB1, PBK, CYREN, ORC5, USP1, TUBA4A,
NR2F1, KIF14, BLM, POLE2, FOXD1, JMJD6, CENPE, LUM, HJURP, CCT6A, NPM1, RFC3, INSIG1, NDC80, TSPYL5, MYC, MGP, ASPM, ARHGAP19, SLC6A14, FUS, GRWD1, TDP1, UMPS, CSGALNACT1,
HMMR, KIF23, SLPI, DUSP12, HSPA8, TBL1X, EXOSC8, ACTC1, WAPL, AOPEP, FAR2, OPN3, TPX2, AURKB, SPC25, PPCDC, SNRPE, PWP1, DLK1, CHIC2, WNT5A, AMOTL2, MCM10, NEK2, RPP38,
PPP2R5E, DCLK1, LIMCH1, CKS2, N4BP2L2, ESPL1, TSEN2, AQP3, KIF11, LAMA4, RACGAP1, GIN1, PRC1, PSMC6, LSM6, JPT1, SERPINB2, ADGRG2, TACC2, P3H2, KIF18A, CIRBP, PLK1, TSPAN8, JCHAIN,
PLCB1, WASHC4, DLC1, POLR3E, VRK1, USP6NL, GTSE1, NAA15, CDC25B, DEPDC1, PDE4B, AURKA, NEIL3, PIMREG, PPP2R2B, BUB1, SETBP1, CDCA3, CEP55, SFTPB, SMC4, CDC20, ZC3H4
